Set: Class Recognition Reading Frames GSE115146 1
Species: Homo sapiens
Database: Enrichr library RNAseq Automatic GEO Signatures Human
Study: GSE115146
Set type: genes differentially expressed between conditions of a GEO RNA-seq study

Up-regulated or higher (250):
ABC13-48559800H2.1, AC005943.2, AC006011.4, AC023908.1, AC037459.4, AC090958.1, ACVR2B, ADAM15, ADAM1A, AL021546.6, AL135787.1, AL161905.1, AL513122.2, ARID3A, ASCC2, ATF1, ATP2A3, AUP1, B4GALT1, BICD2, BIRC5, BORCS8-MEF2B, BRPF1, C1orf198, CBS,
CCDC88C, CCM2, CCNF, CDIPT, CDK16, CDK9, CDS2, CENPBD1P, CHRND, CHST14, CORO7-PAM16, CRIPAK, CSK, CSNK2A2, CTAGE8, CTB-50L17.10, CTC-435M10.3, CTD-2574D22.6, CTD-3138B18.4, CTTN, CYP1B1, DCP2, DEXI, DHX37, DLG5,
DUS2, DUSP3, DYNLL2, EMC6, EPB41, EPN1, ERLIN2, ERO1A, EXTL3, FAM32A, FMC1, FNBP1, FOXP4, FRAT2, G3BP2, GANAB, GAPDH, GLE1, GNPDA1, GOLGA3, GPT2, GRB10, GTF3A, GUCD1, GYS1,
H2AC11, H2AC12, H2AC13, H2AC14, H2AC15, H2AC16, H2AC17, H2AC20, H2AC21, H2AC25, H2AC6, H2AC8, H2BC10, H2BC11, H2BC12, H2BC12L, H2BC13, H2BC14, H2BC15, H2BC17, H2BC18, H2BC21, H2BC26, H2BC4, H2BC5,
H2BC7, H2BC8, H2BC9, H3C10, H3C13, H3C14, H3C15, H3C4, H3C7, H3C8, H4C1, H4C11, H4C14, H4C16, H4C2, H4C3, H4C5, H4C8, H4C9, HBA1, HDAC1, HNRNPM, HSDL2, IFFO2, IGFBP3,
INPP5A, JARID2, KDM2B, KHNYN, KIF21B, KLC4, KLHDC3, LMTK3, LONP1, LPCAT1, MAZ, ME1, MED11, MESD, MEX3D, MLYCD, MPP2, MRFAP1, MRPS34, MSMP, MTA1, MTSS2, NACC1, NDUFS2, NES,
NOLC1, NSF, NUDCD3, NUS1P1, OGFR, OXCT2P1, PCK2, PCNX3, PDXP, PEDS1-UBE2V1, PERP, PFKL, PHF5A, PITX1, PLCXD1, PLEKHA7, PMVK, PODXL2, POLR2D, POMK, PPFIA3, PPP1R14B, PPP1R9B, PRDX4, PRMT6,
QRICH2, R3HCC1, RAC1, RAD23A, RAD54L, RARG, RGS19, RP1-34B20.21, RP11-141C7.2, RP11-196G11.1, RP11-343C2.9, RP11-435I10.4, RP11-446E24.4, RP11-468E2.1, RP11-490H24.5, RP11-566K11.2, RP4-800G7.2, RP5-877J2.1, RPL26L1, RPL36A-HNRNPH2, RPS28P7, RPUSD1, SART1, SDF2L1, SERHL2,
SETD7, SH2B1, SIGLEC1, SLC1A5, SLC39A7, SLC6A8, SLC7A2, SLC7A5P2, SRP9P1, STK40, TBC1D10B, TBC1D9B, TCF3, TCOF1, THOP1, TLE5, TMEM164, TMEM265, TMEM52, TMOD4, TNFRSF6B, TOMM22, TOP1MT, TPM4, TRAF3,
TRAPPC5, TRIB3, TRIM6-TRIM34, TSHZ1, TUFT1, TVP23C-CDRT4, UNC45A, VOPP1, VPS53, WBP11, WIPI2, ZBED4, ZBTB12, ZCCHC2, ZCCHC24, ZCCHC3, ZDHHC16, ZDHHC18, ZNF322P1, ZNF618, ZNF629, ZNF664, ZSCAN29, ZSWIM9, ZW10

Down-regulated or lower (250):
ABCC3, ABCG2, ABHD2, AC027682.1, ACSL4, ACVRL1, ADAM9, AGFG2, AKAP11, AL513122.1, AL513412.1, ALDH1A3, ALDH9A1, ANKIB1, ANKRD52, ANXA8, AP000295.9, AP000769.1, APOL6, ARHGAP19-SLIT1, ARHGEF28, ARID4B, ARL6IP5, ARMH3, ARPC5,
ASAP2, ATAD2, ATG2B, ATL3, ATP6V1D, BICC1, BIRC3, BMP2K, BNIP3L, BTG3, C11orf86, C1QTNF1, C3, CALD1, CC2D1A, CCND1, CCNE2, CD55, CDK19, CDKN1A, CEACAM16, CEP97, CFL2, CILK1, CLOCK,
CMPK1, CNOT11, CPEB4, CRYBG3, CSGALNACT1, CTAGE6, CTC-432M15.3, CYBRD1, DAZAP2, DDX60, DENND5B, DKK1, DOCK10, DTX3L, DUSP4, DUSP6, EFCAB14, EIF2AK2, FGFBP1, FHIP2A, FNDC3A, FNDC3B, FOSL1, FRS2, FSTL3,
FZD6, GDA, GDF15, GFPT2, GLO1, GLS, GMFB, GNB4, GNG12, GNPTAB, GNS, GPD2, GPRC5B, GRAMD1B, GTF2IP4, HEG1, HERC4, HIF1A, HMOX1, HPS5, ICAM1, ICAM5, IER3, IFNAR1, IL27RA,
IL6ST, INHBB, IRF1, ITGAM, ITGB1, ITGB1P1, ITPR1, JAK1, JPT1, JUNB, KATNAL1, KBTBD11-OT1, KDM1B, LACTB, LAPTM4A, LGALS3, LIMA1, LIMK1, LMO7, LXN, M6PR, MAGEA2B, MAP2K4, MBOAT1, MCL1,
MCTP2, MED17, MICA, MICB, MIER3, MIGA1, MKRN1, MOB1A, MORF4L1, MPHOSPH9, MRPL19, MSMO1, MTLN, NAGK, NCEH1, NCOA7, NEDD9, NETO2, NFKB2, NFKBIA, NFKBIE, NKIRAS1, NOL4L, NPAS2, NPAT,
NSFP1, OCRL, OSTM1, PAF1, PALM2AKAP2, PANK3, PARP12, PBK, PBXIP1, PFN1P2, PHLPP2, PHTF2, PLA2G3, PLA2G4C, PLEKHA6, PLOD2, PLS1, PNKD, PON2, PPP2CA, PRKAA1, PRKACB, PRRG1, PSMB10, PTBP3,
PUDP, PVRIG2P, RAB11FIP5, RAB42, RABGAP1, RAPH1, RASL11A, RB1, REEP3, RELB, RHOC, RNF149, RNH1, ROCK2, RORC, RP11-1198D22.1, RP11-298A10.1, RP11-500M8.7, RP11-544M22.13, RP11-548K23.11, SAMD10, SCAMP5, SDCBP, SEC23A, SESN3,
SGPL1, SLC10A3, SLC16A6, SLC35F5, SLC4A7, SNX25, SQSTM1, SSX2IP, SUSD6, SYDE1, TBC1D2, TBCEL, TGFBR1, TGFBR2, TIPARP, TLE6, TLR6, TMEM123, TMEM178B, TMEM245, TMEM64, TNFAIP3, TNKS2, TNRC6A, TNS4,
TOM1L2, TP53INP1, TRAF1, TRANK1, TRIM16L, TRUB1, TSEN34, TSLIG3A, TWF1, UBA7, UBE2F-SCLY, UGCG, UHMK1, USP12, UXS1, VLDLR, VPS50, WFS1, WSB2, XIAP, XRN1, YOD1, ZC3H12C, ZFAND6, ZFP91
